Clobenpropit
Homo sapiens, Enrichr library LINCS L1000 Chem Pert Consensus Sigs

Set type: genes differentially expressed after treatment with a drug or compound
Resource: https://maayanlab.cloud/sigcom-lincs/#/Download

Up-regulated or higher (246):
KIF20A ZDHHC11 DIPK1A CCL18 IMPA2 JUND EXT1 SMPDL3A SOAT1 ANPEP SLC6A14 ALDH2 TUBA4A CTSE PCSK6 C4BPA ST14 NHERF1 GALC DUOX2 AMMECR1 PLBD1 KLF10 IFI30 STK39
CDC20 P3H2 CDH1 F2RL1 CRP GPNMB CST2 PRKCB LPAR2 DPYD MARCO FCGR2B MICU2 PLAAT3 ACVR1B HS2ST1 DNMBP ZIC1 LIPG ARL4A CHMP4A DEFA5 CCL13 LAT2 CLDN4
MAPK6 PLAC8 UBE4A JUP RABEP2 SPON2 PROM1 MACF1 MAST2 CLEC2B TLR4 NMU SH3BGRL ZNF217 KAZN POLR2I VAMP8 HSPB8 ARHGAP6 EIF2AK1 PLEKHA5 AKR1B10 STX3 SALL1 SLC4A4
PHLDA1 CDC34 ABCA1 GCNT3 CD163 TGIF1 FZD2 MS4A4A CENPE TNFRSF1A SLC3A1 ODAM KRT18 FCGR3B CASP2 EPCAM RCAN2 GSE1 LGALS4 COCH CST1 KCTD5 MUC13 FCGR2A TP53I11
PPP2R1B PIK3CB SDC1 SLCO3A1 TNFRSF12A PPL DMBT1 DPAGT1 SP3 CALML5 LMO3 TUBA1A CCR1 OXA1L PIM1 FXYD2 CLEC10A TIMP1 TRIB3 GOLGA4 GNAS ATP5MG LGR5 MAN1C1 SCD5
SIK3 MMP7 SOX9 CHN2 ACTG2 TM4SF20 SUPV3L1 PDGFRA TRPA1 TFPI SH3BP4 NPEPL1 MTMR11 TOR4A ARHGEF12 SOWAHC TUFT1 GATA3 TM4SF4 SCAF8 LUM CCR2 COL4A5 OLA1 PLAAT4
CAMK2N1 KLRK1 SERPINB5 RTN2 PLS1 ADGRL2 DNAJA3 HABP2 F13A1 GPX2 DKK1 OLFM4 TACSTD2 GDF15 RALGDS NRGN TMEM164 MYO6 RNASE1 TSPAN8 SMC1A REXO2 REG1A IGFBP1 BAZ2B
MT2A PSMD2 CCR5 PGC EFEMP1 SOCS1 DLK1 PLIN2 MTCL1 CLCN3 APOB TXNDC9 PPFIBP2 NNMT SIDT2 ASGR2 DOK2 NTS TGM2 POLR2A NR1H4 WDR44 MICB ADIPOR2 CFTR
MYH14 TNFSF10 CDK11A MLPH ALDH1A1 FZD5 CASP10 ANXA4 IDH2 ENC1 FCER1A CDK19 UBR4 PHKA1 SLCO4A1 IL1R1 RXRA FOXF1 RBP1 MAFB PLA2G2A TGFA ADCY9 KRT2 MOSPD1
ATP9A ACTC1 AURKA PLK2 IGF2BP3 NSMAF YBX3 FOSL1 PWP1 TMSB15A CEBPB TMC5 AHNAK BCL3 CES1 S100A8 PDZK1IP1 PDE4A LIMCH1 VSIG4 TPPP3

Down-regulated or lower (246):
PTH2R RGCC RADX IL1A SPARC TNFRSF9 PTGDS HSPA5 SPON1 ERG SIGMAR1 SLC15A2 FABP4 MMP9 C1QBP CHN1 KIAA0753 DECR1 ALDH18A1 MYH10 TOMM20 RHOC ATOX1 CLDND1 TCTA
G0S2 DLD PDE4B SYT1 EMCN ACADM RSAD2 CTBP2 ISG15 VCAM1 CPE DDIT4 AK2 IL11RA RBM34 CLIC5 PIGZ ITPKB MEIS1 TMEM50B WWTR1 TMEM14A FXYD1 INPP5F NAP1L1
COMP RPS26 AHCY FBLN5 GGH LAMB3 ANGPT2 PDIA3 SH3BGR ZBED2 TNFRSF10B KRT14 NHP2 HP RAI2 CD200 ADI1 EIF4EBP1 KCTD12 SELE ZBTB18 PDGFRL PARM1 GAS1 MAMLD1
BNC2 LIPA SFXN1 AEBP1 FOSB SEH1L STK17A LPXN YWHAB MME THBS4 PCNA LSM8 TFRC DDX3Y RGL1 TSPAN7 TFPI2 PXMP2 PCDH9 IFI27 RHCG CRELD2 HSPA1A SLC39A14
FAM216A PACSIN2 IMPDH2 CXCL13 NOLC1 LYPLA1 TNFAIP6 G3BP1 USP9Y ANXA6 TGIF2 VAMP5 OAT LRRC15 CD99 MATN2 WSB1 HLA-DPA1 IL1B B4GALT6 IFRD2 ZNF652 RABGGTB ENPP1 DNAJC12
USP18 PSAP ACKR1 SFRP4 RPS4Y1 COPZ2 ASCL1 JAM2 ZNHIT1 SSR1 EIF5A KDM5D STK10 EIF1AY RNF19A NUDT6 RPL26L1 TIMP3 SERPINA5 BPHL NLGN4X POLR2J2 APOLD1 RCAN1 TMEM47
FKBP3 ZBTB38 SLC22A8 FIS1 TMEM230 PTN OGN CXCL10 LPL HADH RPL10 ZBTB20 CYFIP2 COL11A1 ALOX5AP ESR1 MPO PRELP WT1 ALDH6A1 IFI44L IFI44 PBK CDKN2A GPM6B
CLDN8 ACAA1 GCH1 IPO7 CCN2 CALD1 PRDX4 IFIT1 CTSK NRN1 TUBB2B PNN SRPX AZU1 RGS1 POLR2K MUC16 INHBA BTG3 LGALS3BP SPAG4 MAGED1 PJA1 SCRG1 PCP4
CBX1 HAPLN1 SERPINE2 ITM2A SDF2L1 POLG2 SGCE NR4A2 DHFR BEX4 ADIRF PFKP CCNG1 TENT5A MIA EAF2 ID3 ZBTB35 FGF1 SEMA3B NDRG1 SYBU ZNF721 ERAP2 KLF9
SLC26A2 GART RASA4 S100P ZBED8 TM7SF3 MICAL3 ANGPTL7 RGS10 GPR137B ATP8B1 AZIN1 CREB3L2 ID4 KLF6 NPIPB3 PRTN3 MARCKS CHL1 MMP13 SIRT3
